Organism: Homo sapiens
Source: Harmonizome dataset LINCS L1000 CMAP CRISPR Knockout Consensus Signatures
Set type: gene perturbation
Association: gene-gene associations by differential expression of gene A following perturbation of gene B
Measurement: gene expression by L1000 assay

Increased expression (250):
GNAS, CHI3L1, LTF, AUTS2, SOX11, FHL1, SORL1, GOLGA8A, KLF9, DMTF1, SSBP2, RAD23B, MET, CUX1, RHOB, FMO2, S100A8, DNMT3A, ST3GAL5, S100P, TGFBR2, SEPTIN9, CCDC88A, PDE8B, DNM1L,
MTCL1, DHRS3, C5AR1, ALOX5AP, KANK1, ASNS, GRIA2, TENT5A, XIC, CSAD, SRC, USP47, EIF4G1, ABCC3, FIS1, NRN1, ITM2A, ZHX2, G0S2, TSPAN13, KRT7, SOBP, HIRA, PBX1, TPM4,
ALDH5A1, ZNF281, PAX5, NRCAM, TGM2, WDR19, PDAP1, ENO2, IKBKE, MBD1, PRAME, MXRA7, PNN, TBC1D1, CTSZ, ANXA3, PCDH9, LBH, BCL6, TP63, TRIM9, CITED1, PIK3R1, ALDH3A1, DNAJC2,
PLTP, RBM25, TPD52L1, TNIK, ZNF107, NBPF10, SETD5, AKR1C2, RASA4, SCGB1A1, ATP9A, LMO3, FABP4, TRRAP, CXCL13, SMARCA1, HACD1, ARHGEF12, PLCB4, KCNJ16, KHNYN, CA12, IL1RN, SFTPB, RFC2,
PRKCA, AGT, SLC7A11, RGS13, AKAP13, LRIG1, DDX21, ZYX, HNRNPA1, ANP32A, METRN, RBM26, PFKP, TMCC1, PGD, TCAF1, BACH2, ZMAT3, PRF1, LONP1, RAB15, SLC24A3, KTN1, GALNT12, MARF1,
FOXG1, AK1, PCMTD2, NTRK2, S100B, SCD5, ITPKB, POSTN, ANXA1, GUSBP3, CD14, PTHLH, GCLC, GLUL, NDRG4, SPTBN1, CUL1, ADH1B, MEF2A, PLEKHB1, NMB, ARPC1B, HOMER1, IRS2, DLST,
FBN2, TRIM44, ALDH1A1, ZFAND5, ZBTB38, TAF1D, COPS7A, CACNA1A, PTCH1, CRYAB, POMZP3, AQP4, TRIP6, TGFBI, GABRE, SCAF4, ABCA1, KCTD7, MSX1, DUSP2, MYBPC1, DNAJC10, CNTN1, MCOLN1, LPP,
FOXO1, DUSP4, ADAM22, SYNE1, SLC6A8, KRT13, GABARAPL1, EIF4G3, TIMP4, MGP, SQSTM1, CRK, MEOX2, EHD3, B4GALT1, HMOX1, USP34, PHLDA1, ARAP2, CEACAM6, DDR2, PHF20L1, SPRY2, HP, CAPZB,
NFIB, ZNF83, CD81, PKD1P1, PMS2P5, LCP1, ASPH, PNISR, WASF2, XPC, BCAT1, KLHL24, G6PD, GTF2I, SRSF10, NPIPA1, GOLGB1, SPRR3, ALDH1A2, ATF7IP, GANAB, LAMA4, PNMA2, HSPA5, GLG1,
VAMP1, MN1, CSRP2, ANKRD11, ITGA6, XAF1, BMP7, LRRC37A4P, EFEMP1, GATAD1, TESC, LYZ, MYO5C, CD69, NKTR, EPN2, SIPA1L1, ASAP1, TBL1X, RABGAP1L, CST7, FCN3, PHIP, PILRB, RABEP1

Decreased expression (250):
CASP10, CXCL14, WDR7, SST, GUCY2C, PYCARD, THBS1, FST, ADIRF, KRT23, TSPAN4, PDZRN3, AOC1, CDH1, DHCR24, GREM1, PDZK1IP1, KLK7, TMEM176A, GSTM3, LAMP5, SNAI2, PECR, VNN1, DEGS1,
PRKAR2B, PCK1, TMEM176B, S100A7, PLAT, TMEM14B, EVI2A, CRYM, CDCA4, NPEPL1, CLEC2B, GAS6, KLK8, CHN2, ZG16, PRDX4, F2RL1, PEG3, TFF3, KLK5, GJB1, TSPAN8, LSM2, LORICRIN, SLAMF7,
PKP2, HS2ST1, PLXNC1, LGALS4, LGALS2, COLEC11, EGR3, PDCD4, ACP3, JCHAIN, DPP4, CXCL12, PBLD, FRZB, SLC44A4, IL1R1, SNCA, LCN2, FGFR1, TMEM38B, H1-2, HSD11B2, MINPP1, LSM5, PLK1,
H2AC25, TFPI, MXRA5, CFH, QPRT, MAB21L2, CFB, MT1G, TNFSF10, SPINK1, GAA, RNF167, SQOR, GTF2B, TMPRSS4, COMP, COL3A1, NSG1, DLK1, MT1E, FGL2, RAPGEF5, FXYD2, CLCA1, SCGB1D2,
RPA3, PDGFC, CLTB, FABP1, GULP1, STMN2, TPPP3, L1CAM, ADAMDEC1, GSTO1, PLAU, H2AC6, DUSP11, TCEAL9, SLC26A3, EAF2, C1orf115, SIVA1, DNAJC6, NPTX2, PTGER2, ESR1, CEACAM7, ICAM2, CXCL11,
SPTSSA, STK3, ARHGAP29, MOK, SGMS1, CDC42EP3, KLF10, RAP1GAP2, SLC30A1, MEIS1, BMP4, IDH2, SKIC8, PID1, VCAM1, NUSAP1, IFI35, DSG1, ERLIN1, BCL10, DCXR, NHS, NVL, KRT1, POLE2,
RGS4, SECTM1, NAV3, ANPEP, TXNL1, SYT1, C5orf15, CLGN, GNAI1, SAR1B, MMP11, TXNDC9, GAPDH, HOXB6, IL15, RUVBL1, MATN2, SMPDL3A, NRGN, KLK1, SNRPG, TM9SF3, GJA1, NAAA, CEP15,
STEAP1, IFITM1, MYCN, TMEM45A, PXMP2, SELENOP, DCN, DEFB1, ADGRG6, KLF5, PBX3, GLO1, KLK10, PEX2, ARL3, PDGFRL, TCF21, RGS10, COX7A2, HSPA6, NID2, SLURP1, RNF5, IRAK3, CTSD,
CALML5, DACH1, SCGB2A1, COL10A1, PPP3CA, IFI27, DPEP1, PDGFRA, SLC35A3, NT5E, GALNT6, THY1, KLK11, IFITM2, PUDP, RALB, FAM171A1, MT1H, TUBA1A, GREB1, CYP27B1, PDE2A, IL15RA, CYP17A1, CGRRF1,
ISG15, SEPTIN10, LRRC17, CDH3, CHP2, PSMA5, EREG, GUCA2A, RAI2, SELENOW, EIF4E2, ALDOB, EIF4A3, ACE2, DSP, KRT2, REG1A, GCG, RAB38, PAPSS2, VSNL1, LPAR1, MT1F, TM7SF2, C2

Gene set: IGSF1
immunoglobulin superfamily, member 1. This gene encodes a member of the immunoglobulin-like domain-containing superfamily. Proteins in this superfamily contain varying numbers of immunoglobulin-like domains and are thought to participate in the regulation of interactions between cells. Multiple transcript variants encoding different isoforms have been found for this gene.[provided by RefSeq, Jan 2010] (NCBI Entrez Gene Database, 3547)
Link: https://ncbi.nlm.nih.gov/gene/3547
